# ARID2 SIRNA HEPG2 HUMAN GSE69567 RNASEQ DOWN

Organism: Homo sapiens
Source: ChEA3 benchmark signatures
Content: genes that go down after a single transcription factor is knocked out, knocked down or overexpressed (GEO study)

Genes (298):
NPIPA1, CFL1, DNMT1, SLC25A5, RPS5, RPL23, CDK4, APOC4-APOC2, PPIA, RPS3, NR0B2, NOMO2, SLC6A8, KPNB1, CEBPA, PDIA4, CCT5, FGA, CES1, EPHA2, COX6A1, ALDH1A1, RPLP0, PLIN2, RPS16,
GPC3, VTN, TUBA1B, EIF4A1, TUBA1C, HSP90AB1, ADH5, SERPINF2, NPPC, PRKDC, APOC3, SUN2, LONP1, YBX1, SLC29A4, CCT7, H1-10, RPLP1, EEF2, SLC7A5, MLXIPL, SUPT6H, P4HB, CDT1, TXNDC5,
PVR, SLC43A1, SPHK1, AGBL5, SNRNP200, LOC102724560, ID1, ATF4, DHCR24, MMP15, RPL32, AMBP, U2AF2, LCN15, ICAM1, KRT18, LARP1, EIF3B, RPN1, HNRNPA3, TRIB3, ERGIC3, A2M, ASXL1, TCF7L1,
SP5, TGFBI, MKI67, PTPRH, CCT3, HNRNPC, TUBB4B, POLE, FLNB, PABPC1, RPS6, AKAP12, AKIRIN1, PHGDH, RPL5, MCM3, HDLBP, CLU, GARS1, RPS19, PGAM4, PABPC4, SLC22A31, IGFBP1, RPL13A,
MRPL37, IMPDH2, SHMT2, TUBB2A, FBF1, CPE, MKNK2, RPL36AL, RPL7A, VWCE, RPS17, MYBL2, LGALS3BP, RPL12, CALR, MYH9, CTSD, RPL29, SDC4, AHSG, FSCN1, MT-ND1, RPS25, MAP4K4, ATP6V0E2,
EEF1B2, NEDD8, ORM1, IPO5, CRAT, CHCHD2, GANAB, NSMF, RPL4, ITIH3, AARS1, AGMAT, RPL6, PCBP1, PCK2, ATP5F1B, ITIH2, MAZ, HIRA, RPL41, SAPCD2, FOXM1, ADAR, APOH, HOOK2,
EIF3C, SERPINH1, APOM, RPS10, H1-0, KANK1, C4A, SNRPB, MTHFD2, NCAPD2, RPL23A, SLC3A2, PPP6R2, PKD1P5, CHD4, SERPINF1, SSRP1, NCLN, PCDH9, RPL13AP5, ALDOA, PPIF, GNAS, GPT2, JAG1,
RPL37, ACTG1, IARS1, NQO1, NCOA4, ECHS1, RPN2, TKFC, TRABD, PLCG1, HSPA9, RPL3, EEF1A1P5, RPL11, GPX3, ERRFI1, ESYT1, TPI1, NID1, BPIFB2, PYCR1, SORD, SLC4A2, UBC, TMBIM6,
ST3GAL1, PLK1, ERBB3, BCAT2, TRIM28, RPL8, IGDCC3, PDIA6, MTRNR2L6, RPL19, RPL37A, RPSA, PGC, EEF1G, CAMSAP3, ILF2, CFB, SERPINE1, MAGED1, PDCD11, GPS1, HNRNPA1, UBB, SLC25A6, AHCY,
AQP3, RPL14, SCARB1, PNN, NOP56, PSMB7, MARS1, NPM1, NFE2L1, PSMD3, GOT2, UBA52, EPHB4, PCSK6, DDX39B, CKB, FTCD, EIF3L, PKD1P1, RPS18, PTPRF, SARS2, PSMB4, SEPHS2, CCN2,
AGXT, FTH1, APOB, PCSK9, XRCC6, BSG, COL18A1, RPL9, ASS1, GAPDH, F2, NUCLEOLIN, HYOU1, RPL31, RPS27A, C3, SMARCD2, ETFB, POLR3E, NOLC1, RAN, KIAA2013, XBP1P1, RPL18A, ATP2A2,
PHB2, DHRS2, CNTN1, PRDX1, RBMX, RPS27, OBSL1, H2AZ1, CANX, IGF2R, APOA2, PRDX2, PRPF8, SLC13A5, FKBP10, RPL15, GDF15, HACL2, SLC7A1, PCBP2, RPS11, ENO1, RACK1
